Organism: Homo sapiens
Source: Enrichr library LINCS L1000 CRISPR KO Consensus Sigs
Set type: genes differentially expressed after knockdown, knockout, mutation or overexpression of the named gene
Resource: https://maayanlab.cloud/sigcom-lincs/#/Download

Up-regulated or higher (244):
AACS, ABCC1, ABHD3, ACAA1, ACADL, ACADVL, ACSL1, ACSL3, ADGRG2, AGAP1, AGT, AHR, AIM2, AKAP8, AKR1C1, AKR1C2, AKR1C3, ALDH1A1, ANGPTL4, ANKRD28, APOD, AQP3, ARG2, ARGLU1, ASPH,
ATP1B1, ATP8A1, AZGP1, BMP2, C4BPB, CADM1, CALCA, CASK, CCDC86, CCN1, CCN2, CCN3, CD14, CD55, CDKN1A, CEMIP2, CHKA, CLASP1, CLPX, CNPY3, COL16A1, COMP, CP, CRISPLD2, CRYAB,
CTSC, CXADR, CXCL13, CXCL2, CYP1A1, CYP1B1, CYP26B1, DAPK1, DGKD, DHRS2, DLX2, DMD, DNAJB2, DSG1, DSP, DST, DUSP10, EFHD2, EFNA1, EGR1, ELN, ENAH, ENPP1, FADS3, FAM13A,
FNDC3B, FOSB, GALNT2, GAS2, GLA, GNAI1, GNMT, GOLPH3, GPNMB, GPX2, GRWD1, HBP1, HMOX1, HNRNPDL, HOMER2, HS2ST1, HSPA1A, HSPA6, HSPB1, HSPB8, HTATIP2, IFI30, IGF2R, IGHMBP2, IL27RA,
INHBA, INPP4B, IRAK1, IRS2, ITGA5, ITPR2, ITPRID2, JMJD1C, JMJD6, KCNK12, KDM5D, KRT14, KRT17, KRT7, KYNU, LAMB3, LGR5, LIPG, LRP4, MAFB, MAGEA1, MAGEA12, MAGEA3, MAGEA4, MAGEA6,
MAN2C1, MAPK8IP3, MCAM, MCCC2, MED13, MET, MFAP3L, MICAL1, MLLT3, MMP2, MRPS30, MVP, MYC, NAV2, NCOR2, NDRG1, NECTIN3, NEDD9, NEFH, NELL2, NEU1, NKX2-1, NOTCH2NLA, NRCAM, NUDT9,
NXF1, OSBPL10, PCP4, PDLIM4, PERP, PFKP, PGGHG, PIEZO2, PIP, PLOD3, PLPP1, PLXNA1, PLXNB2, PLXND1, PNISR, PNN, PON3, POSTN, PPARG, PPFIA1, PPP1R14B, PTPRM, PTTG1IP, PXDC1, RABEP2,
RBM47, RBP4, RCBTB1, RETREG2, RGL2, RGS16, RNF128, RPS4Y1, RSRC2, S100A11, S100A4, SC5D, SCGB2A2, SCGN, SEC14L1, SERPINA1, SERPINF1, SH3BP4, SIK1, SIRT3, SLC16A6, SLC19A2, SLC1A1, SLC20A1, SLC2A6,
SLC35D1, SLC38A1, SLC39A8, SMAP1, SMYD2, SNRNP70, SPATS2L, SPOCK1, SQSTM1, SRD5A1, SSX1, SULT1A1, SULT1A2, SYBU, TAGLN, TCIM, TCIRG1, TCTA, TENM3, TES, TGFBI, TIMP1, TIPARP, TM4SF1, TNC,
TNNC1, TOX3, TPD52L1, TSPAN13, TSPAN8, TXNRD1, TYMP, UBR2, UCP2, UGT2B28, UGT2B4, VAT1, YBX3, YTHDC1, ZFAND5, ZFC3H1, ZMIZ1, ZNF706, ZYX

Down-regulated or lower (246):
BEX3, KLK8, LRIG1, TAL1, RNASE2, PDGFRA, ECHDC2, F3, RNASE3, SKP1, NDUFA7, EIF5A, MMP1, NPHS2, GUCY1B1, HBB, GUCY1A1, IGFBP2, PSTPIP2, RNASE1, CTSG, IPO13, CDC42, SLC25A24, RNASE6,
HSBP1, HBD, CPOX, DLK1, RBP1, AKR7A2, RHCG, CLC, FIS1, UGCG, KRCC1, DLGAP5, ARMCX1, WASF1, LOX, CD48, CLEC11A, SLC4A1, FBXO5, ZNF652, S100A8, PEA15, MYH10, RNF144A, EHF,
MNDA, ITGAE, GPX1, TNFAIP8, PRKAR2B, KLK10, LSM1, LTBP1, TENT5C, TMEM14B, RAB25, PRKCQ, RPS17, NUCKS1, WWC1, COX7B, S100A7, PDIA3, PTX3, CEACAM8, VANGL1, ADO, MPO, DNALI1, NDN,
RPL36, TBXA2R, CST7, HOPX, METRN, B4GAT1, TST, FGFR3, GNAS, RECK, B3GNT2, PLAU, PLTP, ZNF264, COXFA4, TIMM9, BNC2, BCL11A, GALNT11, FAM3C, CENPU, PRG2, FXYD3, DEFA4, GATM,
DLST, BMP4, GYPC, DUT, PLPBP, PLGRKT, UQCR11, LCN2, PLAGL1, CA12, SRGN, GREB1, PTGER4, HILPDA, CXCL12, PBX1, CPVL, PI3, LTF, CLDN7, BEX4, FCGBP, NHERF1, PCYOX1L, AK4,
SMARCD2, S100A9, HPGD, IDH2, KLHL27, FJX1, CSF2RB, BPI, IGFBP5, CES2, ALDH1A2, FMO1, ALDH6A1, AKR7A3, PNMA2, PADI2, DEFB1, LTA4H, TSPAN5, EFHD1, RPA3, RPS5, STOML2, SFRP1, SERF2,
RPA2, LAPTM5, HTRA1, MMP8, MS4A3, RBBP4, ABHD10, MRPS16, EFEMP1, PNMA8A, ELANE, CDCA4, AREG, LST1, SCD, CA2, TPGS2, CAMK2N1, GINS1, PLAC8, LAMP3, SUCLG2, NDUFB5, TXLNA, CHAC1,
PHLDA1, NUSAP1, F2R, PHACTR4, PPP3CB, BAMBI, PEG3, ADCY3, CYCS, BEX1, ATRAID, COL4A5, TRMT2B, RASGRP1, GJA1, POLE2, SRC, CLDND1, RAB33A, TCEAL9, STAR, LMO4, DIRAS3, MUC5AC, GOLGA7,
ELAVL1, RGCC, ADD3, PLAT, IMPDH2, SLC6A8, IFT52, CSTA, SERPINB2, RAB38, HMMR, PRDX2, ADAT1, CCNG1, FAM171A1, TCF21, LRRC17, GUK1, CD200, SNRPD2, ATP2B4, ZFP36L2, DNAJA3, THBS1, TXNIP,
POLE3, RNF167, STOM, RSL24D1, PITX1, EIF3I, OLFM4, CETN2, GMFG, AOC1, AHSP, TMOD1, TFF1, STX8, UBL5, C7, NHP2, XK, GPM6A, ACTB, KRT13

Gene set: ENTPD2
